Organism: Homo sapiens
Source: Enrichr library L1000 Kinase and GPCR Perturbations
Set type: genes differentially expressed after knockdown, knockout, mutation or overexpression of the named gene
Resource: https://clue.io/

Up-regulated or higher (300):
ABCD1, ABI2, ACSBG1, ACTL6B, ADAMTS6, ADGRG3, ADM2, ADORA3, AGRP, AMBN, ANGEL1, APLNR, ARHGEF11, ARSA, ATG10, ATP4A, AVPR1B, B3GNT3, BAG1, BAIAP3, BCAP29, BMAL1, BMP10, BMP3, BMP8B,
BPY2, BRAF, CACNA1D, CACNG5, CAMK1D, CAMKK2, CATSPERG, CBX8, CCDC33, CCR4, CD55, CDKN2A-AS1, CDON, CFAP74, CHM, CHRM2, CHRNA6, CLEC3B, CLUHP3, CNNM2, COG2, COL19A1, COMT, COQ3, CTPS2,
CYP7A1, DBP, DCHS1, DCTN6, DDX17, DHPS, DNAAF1, DNAI1, DNAJA3, DNAJA4, DOCK9, DPY19L4, DSTYK, DUS4L, ELP3, ERC1, FAM110B, FAM124B, FAM50B, FGGY, FLJ20712, FMO5, FNTB, FOXA2, FRAT2,
FRMD8, FSCN3, G6PC2, GAD2, GADD45GIP1, GEMIN4, GJC2, GMIP, GPR12, GPR173, GPR6, GPR75, GRIA1, GRK2, GRK4, GUCY2F, HCG9, HDHD5, HINFP, HNF4G, HSPA6, IFNA21, IL1RAPL2, IL23A, IL3,
INTS9, ISG20L2, ITGA9, ITGB3, JAK1, KANSL3, KCNA1, KCNB1, KCNB2, KCND2, KCNMB3, KCNV1, KIR2DS1, KLHL22, KRT12, KRT35, KXD1, LAMTOR2, LATS1, LIMS3, LINC03124, LMTK2, LOC100131532, LOC100287483, LPL,
LRRC1, LYZL6, LZTR1, MAFG, MAFK, MAG, MAGEC3, MAML3, MAP3K7, MAPK4, MAPKAPK5-AS1, MAST2, MAU2, MCF2, MCPH1, MED9, MEGF6, MFAP3L, MIP, MLN, MMACHC, MMP11, MRE11, MRM1, MT4,
MTMR3, MTNR1A, MTREX, MYCBP2, MYT1L, NDST2, NOTCH1, NOX3, NPRL2, NR5A1, NTSR2, OPN1SW, OR1A1, OR1G1, OR6A2, OR7A10, OSBPL7, OVOL1, PACC1, PAFAH2, PANX1, PAWR, PDE4C, PDE4DIP, PDE6A,
PDK2, PDPR, PEX1, PEX16, PGF, PHKG2, PHLDA3, PIK3R2, PIN4, PITPNM3, PIWIL2, PLA2G2E, PLAAT2, POU3F2, PPP1R37, PPP5C, PRAMEF10, PRDM5, PRICKLE3, PRKAB2, PRPH2, PSG6, PSMA5, PTPN6, QRSL1,
RAB32, RABEP2, RABGGTB, RBFA, RC3H2, RCVRN, RECQL5, RELB, RFPL1S, RFX1, RGS12, RGSL1, RINT1, RLBP1, RNF19B, RNF40, RNFT1, RPL10, RPL37A, RPS14, RRP12, SCN10A, SCN3B, SCRN3, SEC14L5,
SEPTIN11, SH2D3C, SH3TC2, SLC12A4, SLC27A3, SLC2A4, SLC39A9, SLC49A3, SLC5A4, SLC5A7, SLC6A5, SLC7A4, SMNDC1, SPAG11A, SPATA7, SPINT3, SPTBN5, SSX5, STK16, SUGP1, SYN3, SYPL1, TAAR3P, TAB1, TACR1,
TAF1D, TBC1D8B, TBR1, TBX10, TCP11, TECPR2, TELO2, TERF2IP, TGFBRAP1, TM2D1, TMEM106C, TMEM144, TMLHE, TOX4, TRABD, TREM1, TRIM2, TTI2, TUB, TULP2, TWF1, UBE2B, UBQLN4, UGGT2, ULBP1,
VAC14, VAMP7, VAV2, VNN3P, WHR1, WNT16, YIPF4, YPEL1, ZBTB6, ZFAND1, ZNF112, ZNF133, ZNF175, ZNF205-AS1, ZNF221, ZNF286A, ZNF287, ZNF343, ZNF407, ZNF460, ZNF623, ZNF701, ZNF79, ZNF816, ZZZ3

Down-regulated or lower (300):
LIME1, IGHA1, DNM3, PSME4, OSM, SUPT7L, NOX5, SLC35A3, CACNG1, GBP1, TMA16, DNAJC1, TUBBP5, DBF4, HNRNPM, IMMT, MSN, MSRB2, ASIC3, LAMA1, MAP2K2, AAK1, DCAF13, TNFSF10, ZNF528,
PFDN1, PITRM1, ZWINT, RPN1, KIRREL1, NRF1, SGCG, NPR2, MIA3, KCNA4, NUP205, BSCL2, CLU, CCHCR1, ABTB2, ZDHHC3, CNTN6, SRP72, FKRP, ANAPC1, IZUMO4, MEOX1, WASF2, FMO1, PSMD11,
PSMD2, QTRT2, ZYX, TIMELESS, RPE65, STMN1, KRT19P2, SNAP91, COX16, TXN2, ADNP2, TMPRSS2, SMG5, TTLL3, NAT8, PCSK7, EIF3L, SDC1, ATP6V0A1, CAP1, MKRN3, SCAMP1, KHDRBS1, TRGV5, TUBA4A,
NPPB, STX11, SLC25A11, SRBD1, RSPH14, SUPT5H, DENND5B, PRR3, ARMH3, DDX43, PLSCR3, STK38, ZDHHC14, MYF5, GTF2F1, ADAMTS8, PARD3, SHPK, H3-3B, MRM3, TMEM94, BRD3OS, ZNF174, UCN, ELAVL3,
CFDP1, HUNK, RUFY3, SNRNP35, SIAH1, HELZ, TFPI2, PDS5A, ANKS1A, PRPF40A, ESYT1, CDK5R2, TOX, FAM66D, UTP20, CRYGD, TMEM183A, ATP6V0A4, POM121L9P, POMT1, QRICH1, ZBTB22, CLCNKB, CUBN, GEMIN7,
GNAI2, MAP3K9, PWP1, S1PR1, ST7L, SCGB1D1, BAHCC1, RXRA, DDX28, HABP4, S1PR2, KCNJ12, RAB33B, TYW1, TUBB6, RNF216, GABARAPL1, AMPH, RASAL1, GNL3LP1, AKR1A1, ADRB1, TBX6, EXOSC7, ACAD10,
TNS1, TXNRD1, CYBC1, FGFR4, ALG8, PTCH2, RAB22A, AP1G1, SLC9A7, SCAMP4, SPAG5, RXYLT1, NECTIN1, APOBEC3F, KRT37, BCL2L1, TUBG2, SCT, SPTBN4, HDLBP, C12orf43, CDK5R1, UBE2I, DCAF8, DNM1,
CUTC, C13ORF41, ZNF426, ZNF771, SLC34A1, UBE4A, RTN4, DHFR, MAGED2, DPP3, ANXA2P1, ABCA7, CDKL1, SNX17, PKNOX1, RPL14, GPR45, PI4KB, RPS6KA3, KPNA6, CXCL13, ZNF862, ZMYND8, HGC6.3, HTR6,
CSK, KHK, TMEM43, URB2, COQ2, HCG26, KBTBD4, CHRDL1, NOL10, FAIM2, KCNQ3, FTCD, BAZ1B, EFS, CDK13, RCOR3, TIPRL, POU6F1, SUZ12, AQP6, APEH, SMAD9, TAPBP, SLC38A12, VPS4A,
PIMREG, SUCLG1, CSNK1A1, EMC6, KIF4A, CDC42EP4, AVL9, CASKIN2, SPHK2, PRKAG2, CYP2W1, DDX23, CPS1, RBM34, TMEM212, AGTR2, IFNAR2, MPZL1, NUDT13, MAPKAPK2, EZH2, SLITRK2, CIZ1, ZNF14, NUP153,
RORA, PPARD, STX12, SPTLC3, METTL8, RPL37, SLC22A8, ACE2, BLTP2, TUBB3, MAPK1IP1L, TPM1, STARD3, KL, FHIT, NAA35, LOC100287590, CPNE6, OR2F1, RND1, BCL2, DMAC2, PCDHA3, VPS9D1, PTGER3,
LILRA1, SH2D4A, ROR1, RETSAT, LSM14A, SLC39A1, TEAD3, NKX6-1, DKKL1, TGOLN2, TUBGCP5, HJURP, FAM53B, LRP8, TNS2, CRYBB3, MIS12, PEX7, ST6GALNAC4, ARL4D, IL16, LPCAT3, PCNA, HDGF, GPRIN2

Set: GPR126 knockdown 96h HA1E
